Set: ActinomycinD GSE28662 mcf7:281
Species: Homo sapiens
Database: Enrichr library MCF7 Perturbations from GEO
Study: GSE28662
Set type: genes differentially expressed in MCF7 cells after a perturbation
Resource: http://www.ncbi.nlm.nih.gov/geo/

Up-regulated or higher (124):
- ADAMTS8 (ADAM metallopeptidase with thrombospondin type 1 motif 8)
- ADRA1B (adrenoceptor alpha 1B)
- AIM2 (absent in melanoma 2)
- ALPP (alkaline phosphatase, placental)
- AMPD1 (adenosine monophosphate deaminase 1)
- ANXA3 (annexin A3)
- AOC1 (amine oxidase copper containing 1)
- APBB1IP (amyloid beta precursor protein binding family B member 1 interacting protein)
- ASCL3 (achaete-scute family bHLH transcription factor 3)
- ATP5F1B (ATP synthase F1 subunit beta)
- BFSP2 (beaded filament structural protein 2)
- BMPR1B (bone morphogenetic protein receptor type 1B)
- BPY2C (basic charge Y-linked 2C)
- CA4 (carbonic anhydrase 4)
- CA6 (carbonic anhydrase 6)
- CA8 (carbonic anhydrase 8 (inactive))
- CCDC106 (coiled-coil domain containing 106)
- CCL2 (C-C motif chemokine ligand 2)
- CCN2 (cellular communication network factor 2)
- CDK2AP1 (cyclin dependent kinase 2 associated protein 1)
- CDK3 (cyclin dependent kinase 3)
- CHAC1 (ChaC glutathione specific gamma-glutamylcyclotransferase 1)
- CHAT (choline O-acetyltransferase)
- CLCA4 (chloride channel accessory 4)
- CLEC10A (C-type lectin domain containing 10A)
- CLEC3B (C-type lectin domain family 3 member B)
- CPZ (carboxypeptidase Z)
- CRYGA (crystallin gamma A)
- CST6 (cystatin E/M)
- DUSP21 (dual specificity phosphatase 21)
- DUX5 (double homeobox 5)
- EAF2 (ELL associated factor 2)
- EBF2 (EBF transcription factor 2)
- EIF3E (eukaryotic translation initiation factor 3 subunit E)
- EIF3H (eukaryotic translation initiation factor 3 subunit H)
- EMILIN2 (elastin microfibril interfacer 2)
- ERO1B (endoplasmic reticulum oxidoreductase 1 beta)
- ETV7 (ETS variant transcription factor 7)
- FEZF2 (FEZ family zinc finger 2)
- FLJ21369
- GABRB2 (gamma-aminobutyric acid type A receptor subunit beta2)
- GLO1 (glyoxalase I)
- GLRA2 (glycine receptor alpha 2)
- GRID2 (glutamate ionotropic receptor delta type subunit 2)
- GRPR (gastrin releasing peptide receptor)
- GTF3A (general transcription factor IIIA)
- GUSBP15 (GUSB pseudogene 15)
- H2AC18 (H2A clustered histone 18)
- H2BC17 (H2B clustered histone 17)
- HAAO (3-hydroxyanthranilate 3,4-dioxygenase)
- HCG4 (HLA complex group 4)
- HDGF (heparin binding growth factor)
- HOMER2 (homer scaffold protein 2)
- HOXB8 (homeobox B8)
- HSP90AA1 (heat shock protein 90 alpha family class A member 1)
- IARS1 (isoleucyl-tRNA synthetase 1)
- ICAM4 (intercellular adhesion molecule 4 (Landsteiner-Wiener blood group))
- KANSL3 (KAT8 regulatory NSL complex subunit 3)
- KCNG2 (potassium voltage-gated channel modifier subfamily G member 2)
- KCNH7 (potassium voltage-gated channel subfamily H member 7)
- KCNJ9 (potassium inwardly rectifying channel subfamily J member 9)
- KCNK12 (potassium two pore domain channel subfamily K member 12)
- KLF13 (KLF transcription factor 13)
- KLHL1 (kelch like family member 1)
- KMT2D (lysine methyltransferase 2D)
- LECT2 (leukocyte cell derived chemotaxin 2)
- LEP (leptin)
- LILRB4 (leukocyte immunoglobulin like receptor B4)
- LINC00342 (long independently transcribed non-coding RNA 342)
- LOC57399
- LRRN3 (leucine rich repeat neuronal 3)
- LY6G6D (lymphocyte antigen 6 family member G6D)
- MAGEC3 (MAGE family member C3)
- MDH1 (malate dehydrogenase 1)
- MELTF (melanotransferrin)
- MEPE (matrix extracellular phosphoglycoprotein)
- MITF (melanocyte inducing transcription factor)
- MYEF2 (myelin expression factor 2)
- MYH4 (myosin heavy chain 4)
- MYL7 (myosin light chain 7)
- NACA2 (nascent polypeptide associated complex subunit alpha 2)
- NEFM (neurofilament medium chain)
- NMUR1 (neuromedin U receptor 1)
- NODAL (nodal growth differentiation factor)
- PA2G4 (proliferation-associated 2G4)
- PABPC3 (poly(A) binding protein cytoplasmic 3)
- PDCD4-AS1 (PDCD4 antisense RNA 1)
- PDE7B (phosphodiesterase 7B)
- PF4 (platelet factor 4)
- PLEKHM1P1 (pleckstrin homology and RUN domain containing M1 pseudogene 1)
- PRRX2 (paired related homeobox 2)
- PRSS50 (serine protease 50)
- PTPN14 (protein tyrosine phosphatase non-receptor type 14)
- RBMY1B (RNA binding motif protein Y-linked family 1 member B)
- RDH8 (retinol dehydrogenase 8)
- RFX2 (regulatory factor X2)
- RLN2 (relaxin 2)
- RPL21 (ribosomal protein L21)
- RPL21P68 (ribosomal protein L21 pseudogene 68)
- RPL27A (ribosomal protein L27a)
- RPL30 (ribosomal protein L30)
- RPL38 (ribosomal protein L38)
- RPN2 (ribophorin II)
- RPS11 (ribosomal protein S11)
- RPS6P13 (ribosomal protein S6 pseudogene 13)
- S100A10 (S100 calcium binding protein A10)
- SAG (S-antigen visual arrestin)
- SCGB2A2 (secretoglobin family 2A member 2)
- SERPINA2 (serpin family A member 2 (gene/pseudogene))
- SLC25A3 (solute carrier family 25 member 3)
- SLC9A3 (solute carrier family 9 member A3)
- SLIRP (SRA stem-loop interacting RNA binding protein)
- SMNP (survival of motor neuron 1, telomeric pseudogene)
- SMR3A (submaxillary gland androgen regulated protein 3A)
- SOX21 (SRY-box transcription factor 21)
- SPX (spexin hormone)
- SRPK3 (SRSF protein kinase 3)
- STAT4 (signal transducer and activator of transcription 4)
- STUM (stum, mechanosensory transduction mediator homolog)
- TNNT2 (troponin T2, cardiac type)
- TNNT3 (troponin T3, fast skeletal type)
- TRBV7-2 (T cell receptor beta variable 7-2)
- TSPAN12 (tetraspanin 12)
- TSPAN2 (tetraspanin 2)

Down-regulated or lower (476):
AASDHPPT ABCC5 ABL1 ABRAXAS2 ABT1 ADNP ADNP2 ADO ADSS2 AGL AGO2 ALG6 ALKBH1 ALMS1 AMD1 AMIGO2 AMOTL2 ANKHD1-EIF4EBP3 ANKRD17 ANKRD46 ANKRD49 AP1S2 AREL1 ARF5 ARHGAP29
ARHGAP5 ARHGEF18 ARID4B ARID5B ARL4A ATAD2B ATG14 ATR ATXN1 ATXN7 AUNIP B3GNT1 BAG2 BAG5 BAMBI BANP BCL10 BCL6 BICRAL BIRC2 BLCAP BMI1 BRIP1 BTG1 BYSL
C10orf88 C1orf174 CAAP1 CARD8 CASP8AP2 CBLL1 CCNE2 CCNG2 CCNL1 CDC7 CDCA4 CDK17 CDK8 CDKN1B CDR2 CDYL CEBPB CENPA CENPC CEP192 CEP350 CEP76 CGRRF1 CHD1 CHST15
CHSY1 CIT CLK4 CLP1 CMSS1 CNOT6 COG2 COIL CRKL CROCCP2 CRTC3 CSTF1 CSTF2T CSTF3 CTCF CTSK CYP1A1 DBF4 DCLRE1B DDIT4 DDX10 DKK1 DLEU1 DNA2 DNAAF2
DNAJB1 DNAJB9 DNAJC7 DSG1 DTL DTWD1 DUSP11 DUSP12 DUSP2 DYRK2 E2F3 E2F6 E2F8 EFNA1 EFNA4 EFNB2 EIF1B EIF2AK3 EIF4A2 EIF4ENIF1 ELF1 ELF2 ERI2 FADD FAM13B
FAM50B FAM53C FBXL14 FBXO28 FBXO34 FBXO38 FBXO46 FBXO5 FBXW12 FCHSD2 FKBPL FNBP4 FOS FOXA1 FRAT2 FUBP3 GABPB1-IT1 GATA3 GATAD2A GCC1 GEMIN4 GFOD1 GGNBP2 GMCL1 GOLGA5
GOLGA8EP GPALPP1 GTF2E1 GTF3C3 GUSBP1 HAUS2 HAUS3 HDAC3 HERPUD1 HILPDA HIVEP1 HJURP HLA-C HMGCR HMGXB4 HOXC6 HSPA13 HSPA1B ICE1 ICE2 ID2 ID2B ID3 IER2 IER3
IER5 IFRD1 IMP3 IMPA1 ING3 INSIG1 INTS5 INTS6 IP6K2 IQCB1 IRS1 IRS2 IRX5 JARID2 JOSD1 KANSL2 KAT7 KBTBD2 KDM3A KHDC4 KIF20B KIN KLF10 KLF11 KLHL2
KMT5B KRCC1 LCMT2 LEMD3 LEPROT LOC728844 LOC728980 LOC730390 LRCH3 LSM8 LYSET MACIR MAD2L1BP MAGEH1 MAGOH MAP4K3 MARCHF5 MARCHF7 MBD5 MCM10 MED13L MED17 MED23 MED7 MEPCE
METTL4 MFAP1 MIS12 MOAP1 MOSPD1 MPHOSPH8 MRFAP1L1 MRM2 MRPS30 MRTFB MSL2 MTERF1 MTO1 MTRR MXRA7 MYC MYNN NACA4P NACC2 NAT1 NBPF15 NCBP3 NCK1 NDEL1 NEIL3
NFIL3 NFKBIA NMD3 NOC3L NOTCH2NLA NRBF2 NRIP1 NSUN3 NUP153 NUP155 NXT1 OBI1 ORC2 ORC6 OSBPL11 OSER1 OSR2 OXR1 OXSM PACSIN2 PALB2 PAXIP1 PCGF1 PDS5B PER2
PEX11B PEX13 PLEKHF2 PLK2 PMS2P8 POLD3 POLE2 POLG2 POLR1C POLR3B POP7 PPM1D PPP1R10 PPP1R8 PRDM4 PRKRIP1 PRP4K PRPF38B PSAT1 PTBP2 PTCD3 PUDP PUM2 QTRT2 RABGGTB
RAPGEF6 RBM15 RBM23 RCL1 RCOR1 RDH14 RESF1 REV1 REV3L RGPD8 RHOB RIC8B RIOK2 RIOX1 RIPK4 RMI1 RND3 RNF103 RNF111 RNF113A RNF138 RNF139 RNF34 RNF4 RNPEP
RPL17P36 RPL31P18 RPP14 RPP38 RRS1 RSBN1 RSRC2 RYBP S100PBP SCAF8 SCYL3 SEC24B SEMA4C SERTAD2 SETD1B SETD5 SHOC2 SIAH1 SIAH2 SIRT1 SLC19A2 SLC25A36 SLC30A1 SLC35E2A SLC38A2
SLTM SMC6 SMG8 SMNDC1 SMURF1 SP3 SPECC1L SPEN SS18L1 STAM STARD13 STIL STRN3 STT3A STXBP3 SYF2 TAF15 TAF1D TAF5 TAOK1 TASP1 TBC1D12 TBC1D15 TBCC TBCCD1
TBK1 TBP TCF7L2 TEFM TENT2 TENT4A TEX10 TGIF1 TGS1 THAP10 THAP12 TIGAR TIPARP TLK2 TM2D3 TMA16 TMCO6 TMEM106B TMEM11 TMEM186 TNFAIP8 TOB1 TOGARAM1 TOPBP1 TPTE
TRIB1 TRIB3 TRIM13 TRIM27 TRIM32 TRIM36 TRIM52 TRIP4 TSC22D1 TSEN2 TSKU TSPYL4 TTC4 TTK TUFT1 TUT7 TXNIP TYW2 UBE2S UBE3C UGCG URB2 USP1 USP32P2 USP46
UTP14C UVRAG VANGL1 VCPKMT VEZF1 VPS37C WDR26 WDR43 WEE1 YRDC YTHDF1 YTHDF2 YTHDF3 ZBED5 ZBTB1 ZBTB10 ZBTB11 ZBTB24 ZBTB5 ZC3H4 ZCCHC2 ZCCHC8 ZFAND1 ZFAND5 ZFC3H1
ZFP36 ZHX2 ZKSCAN4 ZNF107 ZNF137P ZNF146 ZNF184 ZNF189 ZNF200 ZNF217 ZNF239 ZNF263 ZNF267 ZNF280D ZNF322P1 ZNF408 ZNF432 ZNF451 ZNF468 ZNF573 ZNF587 ZNF611 ZNF623 ZNF654 ZNHIT6
ZZZ3
